Gene list: prednicarbate-3542
Species: Homo sapiens
Database: Harmonizome dataset CMAP Signatures of Differentially Expressed Genes for Small Molecules
Set type: small molecule perturbation
Association: gene-small molecule associations by differential expression of gene following small molecule perturbation
Measurement: gene expression by microarray

Increased expression (99):
MBD1, PLAT, SP100, DOCK4, DMTN, NAA80, POLR1F, CD82, C1orf159, TTC38, PTPN11, RIN1, MARS1, LRP12, GOSR2, TRPM2, EDN2, CES3, DDIT3, CORO7, ABCB9, PLCB1, BCL9, VAMP5, MTSS2,
TRAC, AFDN, ICA1, OSGIN1, MALT1, EWSR1, TLR2, SCN10A, TPD52, PPP3R1, SLCO2A1, ICOSLG, TGFB2, COL5A1, BCAM, FAIM2, IRS2, PAX8, CARD9, DNMT3A, RHPN1-AS1, CLEC11A, COQ8B, TCP11L1, OR2F1,
IGLJ3, AMACR, ATXN2L, MTSS1, HAMP, ZNF609, BCL6, MFGE8, NPY, ACTL8, PCDHA5, SERGEF, CASP10, AHNAK2, CFLAR, VIPR1, LRRN2, OLFML2A, CNN1, SLC7A1, TBXA2R, ZCCHC24, NTRK2, DNALI1, R3HDM1,
ETV5, CDY1, PRX, MID1, KMT2A, IQCK, GPR21, DNAH17, MAPK8IP3, ADGRE1, PXN, SRP72, PIP, RNF208, DYRK1A, ATP2A3, NSD3, EDNRA, KRT31, RPS6KA2, CDH11, RGS2, VASH2, ARHGEF1

Decreased expression (99):
WDR76, OPA3, MUL1, INPP1, ACSBG2, FRMD1, HERC6, POPDC3, RPAP1, IRF1, TSPYL2, STARD3, NYNRIN, CALCOCO1, ADTRP, C1orf105, MCOLN1, ADGRG2, CCDC121, PAFAH2, INPP5J, FKBP5, LAX1, ZNF442, VAX2,
VEZT, POM121, MTNAP1, GTPBP2, CST6, CLSTN2, GRIP2, GAMT, PNPLA6, MCC, MAP3K8, ADGRE5, ERN2, FRK, ZNF747, INCENP, ACSL4, MAGEA6, IGFBP6, ARAP1, C10orf95, RGS20, MAGEH1, STX1A, PCDHB13,
SLC5A5, SEMA6D, ABCA12, TSC22D4, ABHD17B, ALOX12P2, CIDEB, SCRN3, GNAT2, TBX19, NNAT, NPFFR1, NLRX1, PTPN14, LRP2, RAB4B, EFNA3, VASH1, ZNF253, TTLL1, BIRC7, TUBB7P, GCHFR, GMPR, TCTN2,
XKR8, IRF2BP1, LY6D, ADM, B4GALT2, OR7E47P, ROBO3, WLS, ZNF205, PDE8B, ARID3A, ZBTB6, PRODH, RPL10L, C19orf73, RASL11B, DFFB, UNC119, RNF126P1, C11orf68, BANK1, PPT2, NPTX1, APOBEC2
